BRD-K94012289_OSI-027_BT20_3_h_0.37_um
Homo sapiens, Harmonizome dataset LINCS L1000 CMAP Signatures of Differentially Expressed Genes for Small Molecules

Set type: small molecule perturbation
Association: gene-small molecule associations by differential expression of gene following small molecule perturbation
Measurement: gene expression by L1000 assay

Increased expression (17):
1060P11.3, BASP1, CDKN1B, CHI3L1, FBN2, GALNT7, GRB7, HBP1, HMGB2, HSPA6, ISLR, KDM3A, LDLRAD4, RNF103, SCYL3, SFRP1, THBS4

Decreased expression (19):
- NRIP1 (nuclear receptor interacting protein 1)
- PAM (peptidylglycine alpha-amidating monooxygenase)
- KRT13 (keratin 13)
- CXCL14 (C-X-C motif chemokine ligand 14)
- HSPB8 (heat shock protein family B (small) member 8)
- DDIT4 (DNA damage inducible transcript 4)
- LGALS1 (galectin 1)
- PHLDA1 (pleckstrin homology like domain family A member 1)
- SLC26A2 (solute carrier family 26 member 2)
- IFI27 (interferon alpha inducible protein 27)
- CYP4B1 (cytochrome P450 family 4 subfamily B member 1)
- ADAMDEC1 (ADAM like decysin 1)
- OLFML3 (olfactomedin like 3)
- PLIN2 (perilipin 2)
- SNAP25 (synaptosome associated protein 25)
- FOLR1 (folate receptor alpha)
- HAS2 (hyaluronan synthase 2)
- GPX3 (glutathione peroxidase 3)
- SLC4A4 (solute carrier family 4 member 4)
